Gene list: Ivermectin_NCI-H1792
Species: Homo sapiens
Database: Harmonizome dataset Tahoe Therapeutics Tahoe 100M Perturbation Atlas
Description: Ivermectin perturbation in NCI-H1792 cell line (Tahoe Therapeutics)
Set type: drug perturbation
Association: gene-drug perturbation associations by differential expression of gene following drug perturbation
Measurement: gene expression by RNA-seq

Increased expression (100):
NAMPT, AKAP12, KDM2A, EFNA5, SDK1, GAPDH, PDE4D, LOX, STC1, RBMS3, NAV2, PLOD2, LRRFIP1, TRIO, GBE1, USP34, CAMK1D, FN1, AGAP1, FAM20C, ESYT2, LOXL2, RABGEF1, PRELID2, CXCL8,
PCBP2, RBM39, EXT1, ATXN1, SIPA1L1, SEC31A, ERRFI1, ANXA2, TTC3, UBR5, PABPC1, RUNX1, GRB10, VIM, SEC24A, DOCK5, TPST1, CA12, ZMYND8, P4HA1, HIVEP2, CD55, DLG1, GOLGA4, ARF4,
ITPR1, VMP1, EIF1, APBB2, TMTC2, BIRC3, RICTOR, NDRG1, FAM107B, GPRC5A, SCD, FAM13A, PARD3, IMMP2L, MAML2, SMAD3, MAGI2, TANC2, PFKP, JMJD1C, PTPN14, TAS2R14, SRGAP1, TM4SF1, DSCAM,
BACE2, KCNMA1, ELL2, SSH2, RERE, HIP1, RAB1A, ABL2, NPC1, DST, CALU, ANXA1, ARHGAP5, ARFGEF3, MINDY2, MACF1, UBC, FMNL2, MARCHF3, RIOK3, BTG1, NUMB, ANXA5, ZBTB20, CTNNA1

Decreased expression (100):
RPLP1, FTH1, FTL, YBX1, GLCCI1, NTN4, POTEF, ZEB2, TMSB10, RPS19, RPS3, KSR1, USP3, RPL3, NPM1, NRG1, RPS12, RPS17, PID1, GARS1, SEMA3A, HSP90B1, RPL17-C18orf32, EIF2S2, ADAM9,
RPL4, NUP58, RNF145, HSP90AB1, LDHB, LRP1B, BHLHE40, GSTP1, PTMA, IL1R1, PREPL, VRK2, RPS2, DSTN, HSPA5, RPL35, PFN1, MKLN1, TRPS1, RPL36, SLC7A11, MAX, HOOK2, COTL1, MEF2D,
SET, SEC22A, UBE2E3, BSG, NEFM, RPL27, MYC, RPL9, RPL23, TAB2, MARCKS, FAM162A, KYNU, ZNF12, NAP1L1, PDIA6, PNISR, WDR43, RPS6, HIF1A, ANXA10, HMGB2, HNRNPDL, ANAPC1, ROMO1,
TMED10, DIP2B, SLC30A7, SLC38A1, CXCL3, RPS27, PDLIM5, SKP1, ZFAND6, PABPN1, CDK17, NME2, BRD8, SSB, CSGALNACT1, CYB5R4, RPS9, SRSF1, RPL13A, HDGF, ANP32B, POU2F1, TFG, SELENOH, PSMD14
